Gene set: CRCGN015_HEPG2_48H:N05
Species: Homo sapiens
Database: Harmonizome dataset Carcinogenome Chemical Perturbation Carcinogenicity Signatures
Description: naphthalene 33.1 um perturbation at 48 h in HEPG2 (Carcinogenome)
Set type: small molecule perturbation
Association: gene-small molecule perturbation associations by differential expression of gene following small molecule perturbation
Measurement: gene expression by L1000 assay

Increased expression (5):
- ST3GAL5 (ST3 beta-galactoside alpha-2,3-sialyltransferase 5)
- TIAM1 (TIAM Rac1 associated GEF 1)
- HLA-DRA (major histocompatibility complex, class II, DR alpha)
- CD40 (CD40 molecule)
- CXCL2 (C-X-C motif chemokine ligand 2)

Decreased expression (6):
- ADH5 (alcohol dehydrogenase 5 (class III), chi polypeptide)
- IARS2 (isoleucyl-tRNA synthetase 2, mitochondrial)
- VDAC1 (voltage dependent anion channel 1)
- AURKB (aurora kinase B)
- PPIC (peptidylprolyl isomerase C)
- HMGCS1 (3-hydroxy-3-methylglutaryl-CoA synthase 1)
